Organism: Homo sapiens
Source: CM4AI KOLF21J CRISPRi Gene Perturbation Atlas, Harmonizome

Up-regulated genes (224):
UBE2E1 SLCO1C1 KLF16 CPED1 F7 STRC LIMS2 GLYAT CPLX1 BLNK ALOXE3 CBX8 KCNE2 CCDC152 NMBR COL6A5 ACOT12 CORT VWA7 C7orf57 ALLC LOC124903233 OCSTAMP CDHR5 AIRE
KRT72 RMDN1 KCNF1 MFAP5 MMRN1 PCDHGA7 DEFB134 PTPRH GOLGA8K ALX4 PYROXD2 DNAJC22 SPAG8 CXCR5 BCHE NAPB FAM177B PDRG1 ORAI2 PLA2G4D KCNE1 TM4SF1 HOXC5 TAS1R1 GGCT
ZNF467 GREP1 ERVV-1 TNNI1 DAZAP2 DAO CXCL1 LOC124904942 GJA3 ZNF334 APEH MOGAT3 SAMD11 MAP3K7CL MEIOSIN ZNF705A DYNLL2 PNLIPRP2 CLCNKB CCDC187 ITGBL1 DAGLB MAPRE3 MS4A6E IFT22
COL20A1 BPIFC SPAM1 LMX1A BNC1 OLAH TTPA PCDHGA3 RRM2 SSTR1 TMPRSS3 ALDH3A1 SLC23A3 MNT MAGEB17 KLRF2 OPLAH DEFB104B CPB2 MAB21L3 DDI1 CTXN2 PRG2 RDH16 TPSD1
ANGPTL3 SEMA3G LRRC43 RTN4RL1 ACSM4 RELN C1QL3 LPAR5 KCNC2 USH1G ADRB2 SV2C TMEM132E IFITM10 MYEOV S100A14 SLC4A1 F2 IMPG2 BTBD19 FSCN2 AREG CTSF MAS1 ASB14
USP31 SACK1B CAMK2G TMOD1 LINC02798 MARCKSL1 NEURL3 ARSI ISM2 GPRC5C HCRTR2 FGR A1CF ABO PITX1 DNAAF6 MS4A4E CACNG1 TRPV6 ARAF GOLGA6D PHOSPHO2-KLHL23 VXN ITGA10 FUT5
TGFBRAP1 ADH1A NLRP14 TEKT2 ALG10B SPAAR PCED1A RGR BHMT MROH5 PCDHGB3 PTPN7 SH2D4B GYS2 ADGRE1 CDH6 CD53 C15orf62 PRSS37 IQANK1 SNRNP25 TAGAP RPS11 KLC2 MSX2
RFX2 NDUFA12 PTPN20 GPT APOL6 GBE1 TLDC2 PLA2G12B UXT NEU4 AADACL4 PIM1 IL17RC AIPL1 CFAP54 MARCKS GDNF RILP NTSR2 TLN1 SRD5A2 RAB44 PTPN1 RPE65 GIPC3
HHIPL2 LMX1B TRADD C8orf58 DNAJB13 CBLIF NMUR1 ABHD15 ERAP2 JADE2 SV2B PRICKLE4 ABCB11 WWC3 ART3 CELA1 MCHR2 CIMIP3 ZNF121 DDX4 FPR2 TPI1 CD300A CNR2

Silenced gene: ARMCX5
